CPC014 SKB 24H-s1176-10.0
Homo sapiens, Enrichr library LINCS L1000 Chem Pert

Set type: genes differentially expressed after treatment with a drug or compound
Resource: https://clue.io/

Up-regulated or higher (23):
ACAT2, ACOX1, ADAM20, ADGRE5, C5, CALM1, CCL5, CDC42EP1, CDK2, CHIC2, CNOT6, DNAJC9, DPY19L2P2, EAF2, EHMT1, GINS4, JPT2, KIAA0753, KNOP1, NAXD, NFE2L2, TBX2, ZSCAN2

Down-regulated or lower (39):
ABCC6, ADRA1A, AK2, AMDHD2, APOBEC3A, APOBEC3B, BBS4, CA4, CCKBR, CDC27, CLDN7, CYP1A2, DPT, EI24, FOSL1, HDAC6, IFRD1, IGF2R, IL16, KAT7, KHDRBS3, MFNG, NR0B1, NR0B2, NR3C1,
PAGR1, POLR1HASP, PRG4, PRY, TOMM34, XBP1, ZNF839, ZNF84, ZNF93, ZNHIT1, ZNRF4, ZP2, ZPBP, ZRSR2
